Organism: Homo sapiens
Source: Enrichr library Proteomics Drug Atlas 2023
Set type: proteins whose abundance changes after treatment with a compound
Resource: https://www.nature.com/articles/s41587-022-01539-0

Up-regulated or higher (147):
ABHD2, ADGRF1, AGAP1, ALAS1, ALDH1A1, ALDH1A2, ALDH1A3, ALKBH5, ANGPTL4, APOB, AREG, BCAR3, BCL3, BHLHA15, BMERB1, C1QTNF3, CACNB3, CASKIN1, CD63, CHPF, CHPF2, CLSTN3, COL13A1, COMMD8, CORO2B,
CREB3L2, CYP1A1, CYP51A1, DGKD, DHCR7, DMD, DNAH12, DNAH8, EHF, ELOVL6, ENTPD7, ERCC6, FADS1, FAM219A, FAM222B, FBLIM1, FDFT1, FGFBP1, FKBP14, FOSL1, FTH1, FTL, FUBP1, GAS2L3, GDF15,
GEM, GPAT3, H1-0, HECW2, HERPUD1, HMGCR, HMGCS1, HMOX1, IDI1, INPP5J, ITGAM, JARID2, KCNK1, KCNN4, KIAA1217, LDLR, LPIN1, LRP10, LRRK2, MCL1, MFAP3, MFAP3L, MFSD6, MIS12, MPV17L2,
MSMO1, MT1F, MT1X, MT2A, MTRF1, MYH15, NBPF20, NCKAP5L, NCOA4, NDFIP1, NDFIP2, NDRG1, NEU1, NFE2L2, NOTCH3, NPDC1, NRP1, OBSL1, OTUB2, PCDH1, PCDHGA10, PCSK9, PFKFB1, PIP, PIP4P2,
PKNOX1, PLAUR, PLEKHG2, PLIN2, PLPP2, POMT1, PPP1R15A, PRAG1, PRELID3B, RABAC1, RASSF2, RBM4B, RBPJL, SC5D, SCD, SDCBP, SEC24D, SERINC1, SETMAR, SH3TC1, SLC16A6, SQLE, STX1A, STYK1, TMEM135,
TMEM200A, TMEM59, TMEM87B, TMEM98, TNFRSF12A, TNFRSF21, TNFRSF6B, TNFSF9, TRIM2, TRIM7, TSPAN3, TSPYL2, TTC31, UGCG, ZBED2, ZBTB8A, ZFHX4, ZFYVE26, ZFYVE28, ZMYM6, ZNF518B, ZNF689

Down-regulated or lower (146):
ABRAXAS1, ACAD10, ACTL8, ADM, AFAP1L1, AHR, ALDH3B1, AMOTL2, AMPD1, ANKS3, ARSK, B2M, BCAM, BCS1L, CAV1, CCDC112, CCDC9B, CCN1, CFAP58, CHCHD4, CIAO2B, CLDN3, CMC1, CMTM4, COA5,
COL17A1, COMMD6, COQ5, COQ7, COX10, CRIM1, CYBA, DAD1, DBI, DESI2, DHRS2, DKK1, DNAH2, DOCK3, DYNLL2, ENO1, ESAM, F3, F5, FAM177A1, FCHSD2, FLOT1, FNIP1, FUS, GABPB2,
GTF2A1, HGH1, HS6ST1, HTATIP2, HTT, HYKK, IFITM3, JMJD8, JPT1, JRKL, KMT2C, LIPT1, MATR3, MED12L, METRN, METTL22, METTL9, MICOS10, MIDN, MIEF1, MPHOSPH6, MRPL57, MRPS18C, MTARC1, MYC,
MYL3, NCBP2AS2, NDUFA3, NDUFA6, NECTIN3, NEDD8, NHEJ1, NIPA1, NTSR1, NUCB1, ODC1, OGDHL, OGFRL1, PAFAH1B2, PALB2, PDE4A, PEX12, PEX7, PKMYT1, PMF1, POMP, PPFIBP1, PRDM16, PRKACA, PRRG1,
PTGES, PXMP2, RAB3B, RBM3, RNF145, RPL26, RPL27, RPL28, RPL30, RPL34, RPL36, RPL37A, RPS15, RUBCN, S100A6, SDHC, SEMA3B, SEPTIN7, SET, SH3PXD2A, SIL1, SLC39A4, SLC43A3, SLC44A2, SLC7A6,
STK16, SUSD2, SYDE1, TIMM10B, TJP1, TMBIM6, TMEM222, TMEM248, TMEM63A, TNNC2, TNS3, TOR3A, TRIM29, TRIM35, TSLIG3B, TSPAN31, TSPAN4, VAMP8, VMA21, XBP1, ZNF692

Set: TAK-285
